(Z)-Pugnac
Homo sapiens, Enrichr library Proteomics Drug Atlas 2023

Set type: proteins whose abundance changes after treatment with a compound
Resource: https://www.nature.com/articles/s41587-022-01539-0

Up-regulated or higher (147):
ABCB4 ACTBL2 ACTN3 ADCY5 ALDOA ANGPTL4 APBB1 ARMC7 ASIC1 B4GAT1 BHLHE40 BPTF CA8 CCDC14 CCDC66 CCDC85B CD276 CDA CEP295 CES3 CGNL1 CHM CHST7 CNBP COBLL1
COMTD1 COX16 CRYM CSNK1G2 CTSC DHRS2 DIXDC1 DPYD DUSP7 DYNLL1 DYNLT3 EEF1A1 EIF2B4 EIF3C ELOF1 EPB41L1 ERG28 ERVK3-1 ERVMER34-1 FAM13A FAM171B FAM89A FHL2 FHL3 FYRD1
GINM1 GPD1 H1-0 H3-3A HMGCR HMGCS1 HNRNPA1 IFIH1 IL27RA INPP5J ITPRIPL1 KANK3 KDM3A KLK6 LAMC2 LOXL2 MAZ MICOS10 MID1IP1 MID2 MKNK2 MORC4 MRPS24 MSMO1 NAP1L1
NDRG1 NEK4 NLGN2 NR2C1 NRIP1 OGA PCGF5 PFKFB4 PHF1 PIP4P2 PLEKHH3 PLEKHM1 PLOD2 PLSCR1 POLR2K PPARD PSMG1 PTPN1 R3HDM4 RBMS1 RCHY1 RGPD8 RNF111 RNF130 RNF145
RNF220 RPL26 RPL36A RPP21 RPS27A SARAF SARDH SC5D SCD SERPINB8 SETD9 SLC12A4 SLC12A5 SLC16A6 SLC30A3 SLC5A3 SLC67A1 SLC9D1 SPATA20 ST6GAL1 STARD13 SUPT4H1 TINAGL1 TMUB1 TTLL4
TXNDC11 UBL7 UCHL5 UNC13C USP46 USP48 USP53 VEZF1 VHL WASF3 ZC3H6 ZC3HAV1L ZFPL1 ZNF124 ZNF14 ZNF275 ZNF302 ZNF460 ZNF561 ZNF624 ZNF805 ZSCAN32

Down-regulated or lower (147):
- ZNF777 (zinc finger protein 777)
- SNX21 (sorting nexin family member 21)
- YIPF1 (Yip1 domain family member 1)
- NTSR1 (neurotensin receptor 1)
- POC5 (POC5 centriolar protein)
- RAP1B (RAP1B, member of RAS oncogene family)
- SAMTOR (S-adenosylmethionine sensor upstream of mTORC1)
- ZNF484 (zinc finger protein 484)
- PRMT2 (protein arginine methyltransferase 2)
- BLOC1S3 (biogenesis of lysosomal organelles complex 1 subunit 3)
- ANKRD13D (ankyrin repeat domain 13D)
- SLC39A3 (solute carrier family 39 member 3)
- CCDC73 (coiled-coil domain containing 73)
- PTPN18 (protein tyrosine phosphatase non-receptor type 18)
- SYTL1 (synaptotagmin like 1)
- AP1S2 (adaptor related protein complex 1 subunit sigma 2)
- RBM42 (RNA binding motif protein 42)
- RNASE4 (ribonuclease A family member 4)
- TIMM13 (translocase of inner mitochondrial membrane 13)
- ARHGAP22 (Rho GTPase activating protein 22)
- GRHL1 (grainyhead like transcription factor 1)
- SLC30A7 (solute carrier family 30 member 7)
- ARHGEF28 (Rho guanine nucleotide exchange factor 28)
- RABAC1 (Rab acceptor 1)
- ZSCAN26 (zinc finger and SCAN domain containing 26)
- THAP9 (THAP domain containing 9)
- KDM5B (lysine demethylase 5B)
- IRGQ (immunity related GTPase Q)
- CEP128 (centrosomal protein 128)
- DEDD (death effector domain containing)
- HSBP1 (heat shock factor binding protein 1)
- MYH4 (myosin heavy chain 4)
- MCOLN3 (mucolipin TRP cation channel 3)
- OGT (O-linked N-acetylglucosamine (GlcNAc) transferase)
- PPP1R15A (protein phosphatase 1 regulatory subunit 15A)
- EFCAB7 (EF-hand calcium binding domain 7)
- ZNF761 (zinc finger protein 761)
- COQ2 (coenzyme Q2, polyprenyltransferase)
- WDR89 (WD repeat domain 89)
- KLHL22 (kelch like family member 22)
- ZFAT (zinc finger and AT-hook domain containing)
- DERPC (DERPC proline and glycine rich nuclear protein)
- SLC2A13 (solute carrier family 2 member 13)
- SLC25A33 (solute carrier family 25 member 33)
- HDDC3 (HD domain containing 3)
- SLC4A3 (solute carrier family 4 member 3)
- MPHOSPH9 (M-phase phosphoprotein 9)
- NEU3 (neuraminidase 3)
- PIGH (phosphatidylinositol glycan anchor biosynthesis class H)
- PALM3 (paralemmin 3)
- PARD6A (par-6 family cell polarity regulator alpha)
- HMCN1 (hemicentin 1)
- MIIP (migration and invasion inhibitory protein)
- BBS2 (Bardet-Biedl syndrome 2)
- MMACHC (metabolism of cobalamin associated C)
- CELSR2 (cadherin EGF LAG seven-pass G-type receptor 2)
- ZNF263 (zinc finger protein 263)
- SBF1 (SET binding factor 1)
- ZBED2 (zinc finger BED-type containing 2)
- PGGT1B (protein geranylgeranyltransferase type I subunit beta)
- PCBD2 (pterin-4 alpha-carbinolamine dehydratase 2)
- MAGEA12 (MAGE family member A12)
- BAHCC1 (BAH domain and coiled-coil containing 1)
- ERAP1 (endoplasmic reticulum aminopeptidase 1)
- UBAP1 (ubiquitin associated protein 1)
- FGB (fibrinogen beta chain)
- RNF181 (ring finger protein 181)
- CAMKMT (calmodulin-lysine N-methyltransferase)
- C5 (complement C5)
- ZNF276 (zinc finger protein 276)
- LRRC45 (leucine rich repeat containing 45)
- FBF1 (Fas binding factor 1)
- C2CD3 (C2 domain containing 3 centriole elongation regulator)
- TNNC2 (troponin C2, fast skeletal type)
- BLZF1 (basic leucine zipper nuclear factor 1)
- FSIP2 (fibrous sheath interacting protein 2)
- SAMD12 (sterile alpha motif domain containing 12)
- PAAF1 (proteasomal ATPase associated factor 1)
- ATP9A (ATPase phospholipid transporting 9A)
- ADGRV1 (adhesion G protein-coupled receptor V1)
- MOSPD3 (motile sperm domain containing 3)
- GAS2L1 (growth arrest specific 2 like 1)
- SYDE2 (synapse defective Rho GTPase homolog 2)
- ADCK1 (aarF domain containing kinase 1)
- PDZD11 (PDZ domain containing 11)
- RUNDC1 (RUN domain containing 1)
- NAGPA (N-acetylglucosamine-1-phosphodiester alpha-N-acetylglucosaminidase)
- GALT (galactose-1-phosphate uridylyltransferase)
- COL14A1 (collagen type XIV alpha 1 chain)
- CACNB3 (calcium voltage-gated channel auxiliary subunit beta 3)
- FN1 (fibronectin 1)
- KATNBL1 (katanin regulatory subunit B1 like 1)
- SLC41A3 (solute carrier family 41 member 3)
- DKK1 (dickkopf Wnt signaling pathway inhibitor 1)
- WHR1 (winged helix repair factor 1)
- PHF13 (PHD finger protein 13)
- MYH2 (myosin heavy chain 2)
- TNFRSF12A (TNF receptor superfamily member 12A)
- CBLC (Cbl proto-oncogene C)
- CASTOR2 (cytosolic arginine sensor for mTORC1 subunit 2)
- HGH1 (HGH1 cochaperone)
- ING5 (inhibitor of growth family member 5)
- ZNF524 (zinc finger protein 524)
- ZNF469 (zinc finger protein 469)
- ABCC10 (ATP binding cassette subfamily C member 10)
- ZKSCAN8 (zinc finger with KRAB and SCAN domains 8)
- WASHC4 (WASH complex subunit 4)
- SLC2A3 (solute carrier family 2 member 3)
- PGK2 (phosphoglycerate kinase 2)
- EPDR1 (ependymin related 1)
- LRRK2 (leucine rich repeat kinase 2)
- CCN2 (cellular communication network factor 2)
- NR1H2 (nuclear receptor subfamily 1 group H member 2)
- SMO (smoothened, frizzled class receptor)
- NHSL1 (NHS like 1)
- TVP23C (trans-golgi network vesicle protein 23 homolog C)
- SPTA1 (spectrin alpha, erythrocytic 1)
- CBFA2T2 (CBFA2/RUNX1 partner transcriptional co-repressor 2)
- PPP1R26 (protein phosphatase 1 regulatory subunit 26)
- FAM3A (FAM3 metabolism regulating signaling molecule A)
- RETREG2 (reticulophagy regulator family member 2)
- CERS5 (ceramide synthase 5)
- CELSR3 (cadherin EGF LAG seven-pass G-type receptor 3)
- ZNF646 (zinc finger protein 646)
- LYST (lysosomal trafficking regulator)
- ZFP30 (ZFP30 zinc finger protein)
- ACTR3B (actin related protein 3B)
- SCAP (SREBF chaperone)
- TTN (titin)
- CMC1 (C-X9-C motif containing 1)
- BDP1 (BDP1 general transcription factor IIIB subunit)
- RNF17 (ring finger protein 17)
- TSPOAP1 (TSPO associated protein 1)
- BBS1 (Bardet-Biedl syndrome 1)
- CYB5D2 (cytochrome b5 domain containing 2)
- KBTBD8 (kelch repeat and BTB domain containing 8)
- PRIMPOL (primase and DNA directed polymerase)
- BTBD3 (BTB domain containing 3)
- BMP4 (bone morphogenetic protein 4)
- EEF1AKMT1 (EEF1A lysine methyltransferase 1)
- TRIM29 (tripartite motif containing 29)
- TMEM106B (transmembrane protein 106B)
- HDAC5 (histone deacetylase 5)
- SEMA3A (semaphorin 3A)
- PITPNM1 (phosphatidylinositol transfer protein membrane associated 1)
- AEBP2 (AE binding protein 2)
- KMT2B (lysine methyltransferase 2B)
